CPC005 MCF7 6H-alfaxalone-10.0
Homo sapiens, Enrichr library LINCS L1000 Chem Pert

Set type: genes differentially expressed after treatment with a drug or compound
Resource: https://clue.io/

Up-regulated or higher (20):
- ANK1 (ankyrin 1)
- ARID4B (AT-rich interaction domain 4B)
- CALU (calumenin)
- CAPG (capping actin protein, gelsolin like)
- CARD8 (caspase recruitment domain family member 8)
- CNPPD1 (cyclin Pas1/PHO80 domain containing 1)
- DLEC1 (DLEC1 cilia and flagella associated protein)
- DPF2 (double PHD fingers 2)
- ENDOU (endonuclease, poly(U) specific)
- ENTPD4 (ectonucleoside triphosphate diphosphohydrolase 4)
- FOXM1 (forkhead box M1)
- IL1R1 (interleukin 1 receptor type 1)
- IRF1 (interferon regulatory factor 1)
- NOP14-AS1 (NOP14 antisense RNA 1)
- NPM1 (nucleophosmin 1)
- NR4A2 (nuclear receptor subfamily 4 group A member 2)
- OGFOD1 (2-oxoglutarate and iron dependent oxygenase domain containing 1)
- PLXNB2 (plexin B2)
- SND1-IT1 (SND1 intronic transcript 1)
- SPICE1 (spindle and centriole associated protein 1)

Down-regulated or lower (12):
CLEC1B, NTRK2, ARHGEF2, CLEC2B, FYN, DPT, ALDH9A1, ALDOA, BTD, CHST3, GSTZ1, BGN
